Organism: Homo sapiens
Source: Harmonizome dataset CMAP Signatures of Differentially Expressed Genes for Small Molecules
Set type: small molecule perturbation
Association: gene-small molecule associations by differential expression of gene following small molecule perturbation
Measurement: gene expression by microarray

Increased expression (100):
PTGDS, OMG, HSF2BP, CPLANE2, HS3ST3A1, PCSK6, GPR21, TCL6, EXOSC2, MYL10, TRIM48, SRCAP, C10orf95, ICOSLG, ST3GAL2, IGHG1, EDN1, TRAPPC9, NEIL1, TREX1, PENK, ITM2C, SFI1, ALDOB, RBP4,
GRK5, SYDE1, AHCYL1, MAPK11, SMYD2, STAT6, FCGBP, MYOC, GPRIN2, TENT5C, MIER2, NRF1, NCKIPSD, LMNA, GJA8, LEFTY2, KRT24, PKD1L1-AS1, FGD1, GREB1L, ELAVL3, NPY4R, SORBS2, RASGRP2, GNAZ,
KHK, LRP5L, TNFSF10, FOXG1, UBR2, SLC26A1, CSF1, NFKB2, INTS15, IRF4, ASIC1, HPX, S100A8, NFIB, CALCA, CPA4, KRT75, TBL2, CYP2A6, ESR1, PICK1, GNG13, ADAM8, S100A7, NRDE2,
ADTRP, VPREB3, WAS, RAB33A, EMID1, PIK3IP1, FRMD4A, TCP11L1, PYHIN1, TMLHE, PLAAT2, WSB1, PDE10A, DVL3, GRIK2, PRKDC, RSU1, OSGIN1, NR4A1, C1orf54, SERPINA7, LRRC8B, TBC1D2, RARA, PAPPA

Decreased expression (98):
- ADM (adrenomedullin)
- AFAP1 (actin filament associated protein 1)
- ANKFY1 (ankyrin repeat and FYVE domain containing 1)
- ANXA2P3 (annexin A2 pseudogene 3)
- AP1AR (adaptor related protein complex 1 associated regulatory protein)
- ARHGDIG (Rho GDP dissociation inhibitor gamma)
- ARHGEF1 (Rho guanine nucleotide exchange factor 1)
- ASAP1-IT1 (ASAP1 intronic transcript 1)
- B9D2 (B9 domain containing 2)
- BCL9 (BCL9 transcription coactivator)
- C1orf159 (chromosome 1 open reading frame 159)
- CCDC186 (coiled-coil domain containing 186)
- CCDC6 (coiled-coil domain containing 6)
- CCRL2 (C-C motif chemokine receptor like 2)
- CD82 (CD82 molecule)
- CDADC1 (cytidine and dCMP deaminase domain containing 1)
- CLCN5 (Cl-/H+ antiporter 5)
- CLCN6 (Cl-/H+ antiporter 6)
- CPAP (centrosome assembly and centriole elongation protein)
- CPPED1 (calcineurin like phosphoesterase domain containing 1)
- CSF1R (colony stimulating factor 1 receptor)
- CSTA (cystatin A)
- DDX6 (DEAD-box helicase 6)
- DIXDC1 (DIX domain containing 1)
- DMTN (dematin actin binding protein)
- DNAAF2 (dynein axonemal assembly factor 2)
- DNMT3A (DNA methyltransferase 3 alpha)
- EML4 (EMAP like 4)
- ERMAP (erythroblast membrane associated protein (Scianna blood group))
- EXOC5 (exocyst complex component 5)
- FAM120C (family with sequence similarity 120 member C)
- FBXW7 (F-box and WD repeat domain containing 7)
- FGD6 (FYVE, RhoGEF and PH domain containing 6)
- FKBP1B (FKBP prolyl isomerase 1B)
- FKBP5 (FKBP prolyl isomerase 5)
- GBP2 (guanylate binding protein 2)
- GJA9 (gap junction protein alpha 9)
- GLRA1 (glycine receptor alpha 1)
- H1-3 (H1.3 linker histone, cluster member)
- H4C6 (H4 clustered histone 6)
- HDAC11 (histone deacetylase 11)
- IDI2-AS1 (IDI2 antisense RNA 1)
- IPO8 (importin 8)
- KCNF1 (potassium voltage-gated channel modifier subfamily F member 1)
- LGALS4 (galectin 4)
- LMNB1 (lamin B1)
- LY6G6C (lymphocyte antigen 6 family member G6C)
- MAGI1 (membrane associated guanylate kinase, WW and PDZ domain containing 1)
- MAP3K1 (mitogen-activated protein kinase kinase kinase 1)
- MBNL3 (muscleblind like splicing regulator 3)
- MFGE8 (milk fat globule EGF and factor V/VIII domain containing)
- MTNAP1 (mitochondrial nucleoid associated protein 1)
- MYO1E (myosin IE)
- NFKBIL1 (NFKB inhibitor like 1)
- NOL12 (nucleolar protein 12)
- ONECUT1 (one cut homeobox 1)
- OTUB2 (OTU deubiquitinase, ubiquitin aldehyde binding 2)
- PARD6B (par-6 family cell polarity regulator beta)
- PCDHA5 (protocadherin alpha 5)
- PCDHB13 (protocadherin beta 13)
- PDK1 (pyruvate dehydrogenase kinase 1)
- PEX26 (peroxisomal biogenesis factor 26)
- PRPH (peripherin)
- QPCTL (glutaminyl-peptide cyclotransferase like)
- RAI2 (retinoic acid induced 2)
- RCBTB2 (RCC1 and BTB domain containing protein 2)
- RFXAP (regulatory factor X associated protein)
- RNF121 (ring finger protein 121)
- RNF2 (ring finger protein 2)
- RPA4 (replication protein A4)
- S100A2 (S100 calcium binding protein A2)
- SAYSD1 (SAYSVFN motif domain containing 1)
- SCYL2 (SCY1 like pseudokinase 2)
- SERPINI1 (serpin family I member 1)
- SMARCD3 (SWI/SNF related BAF chromatin remodeling complex subunit D3)
- SMG1 (SMG1 nonsense mediated mRNA decay associated PI3K related kinase)
- SMR3A (submaxillary gland androgen regulated protein 3A)
- SOX12 (SRY-box transcription factor 12)
- SPRYD7 (SPRY domain containing 7)
- STK16 (serine/threonine kinase 16)
- SUV39H2 (SUV39H2 histone lysine methyltransferase)
- TAF13 (TATA-box binding protein associated factor 13)
- TBL1XR1 (TBL1X/Y related 1)
- TESK1 (testis associated actin remodelling kinase 1)
- TIGD6 (tigger transposable element derived 6)
- TOP6BL (TOP6B like initiator of meiotic double strand breaks)
- TRMT9B (tRNA methyltransferase 9B (putative))
- TUBGCP5 (tubulin gamma complex component 5)
- ZNF124 (zinc finger protein 124)
- ZNF137P (zinc finger protein 137, pseudogene)
- ZNF16 (zinc finger protein 16)
- ZNF205 (zinc finger protein 205)
- ZNF253 (zinc finger protein 253)
- ZNF286A (zinc finger protein 286A)
- ZNF552 (zinc finger protein 552)
- ZNF586 (zinc finger protein 586)
- ZNF675 (zinc finger protein 675)
- ZSCAN31 (zinc finger and SCAN domain containing 31)

Gene list: demeclocycline-4728
